Gene list: CPC006 HA1E 6H-inhibitor bec hydrochloride-80.0
Species: Homo sapiens
Database: Enrichr library LINCS L1000 Chem Pert
Set type: genes differentially expressed after treatment with a drug or compound
Resource: https://clue.io/

Up-regulated or higher (14):
NXT1 SPICE1 PSMD10 ADH5 PCLAF TSKU CALU H4C4 NOX4 KIAA0753 SIGLEC8 KIR3DL1 DMP1 NPHS2

Down-regulated or lower (15):
ABCC8, CHD3, ATF7IP, ELK4, TEX41, JAG2, FAM184A, CEP170, CELA2B, TLK1, ABCC6, ELSPBP1, ARAP2, FZD7, DSP
